# ETC-206_COLO 205

Organism: Homo sapiens
Source: Harmonizome dataset Tahoe Therapeutics Tahoe 100M Perturbation Atlas
Set type: drug perturbation
Association: gene-drug perturbation associations by differential expression of gene following drug perturbation
Measurement: gene expression by RNA-seq

ETC-206 perturbation in COLO 205 cell line (Tahoe Therapeutics)

Increased expression (100):
VCL, DNAJC15, INTS6, LMO7, HCN1, HSP90AA1, LRCH1, SPTBN1, EXT1, SYNE2, MACC1, CHST11, ZSWIM6, SMAD3, GCLC, PDLIM5, SLC2A1, AKAP13, LOC102724023, PLSCR2, MUC13, TSC22D1, TNFRSF21, ARHGAP26, CYP3A5,
STS, RNF213, HSPH1, AREG, EREG, MYO1E, HSP90AB1, LURAP1L, MX1, N4BP2L2, DSCAM, ERN1, SIPA1L2, MYO10, TUFT1, FAT1, LCN2, TMC5, DIP2B, FHL2, PDZD8, ETV6, SIK3, GULP1, MYH9,
EIF2AK2, NFAT5, HSPA8, PPP1R15A, TRIP12, POTEF, TIPARP, PHF3, TOX3, NR6A1, EIF3A, VMP1, DST, SLC12A2, HIVEP2, CDHR2, ACTG1, NCEH1, ADORA2B, KLF5, SET, CTNNA1, PRAG1, APP, EPSTI1,
ITGA6, TMEM65, ARIH1, SORBS1, FOS, FNIP2, FHIT, WEE1, DPP4, NPM1, YAP1, EPHB2, MYO5B, KTN1, NFE2L2, ACTN1, JAG1, ITGA2, DSCAML1, MSI2, RBM47, KYNU, APLP2, SH3PXD2A, TRIO

Decreased expression (100):
- GAPDH (glyceraldehyde-3-phosphate dehydrogenase)
- B2M (beta-2-microglobulin)
- HSP90B1 (heat shock protein 90 beta family member 1)
- TPT1 (tumor protein, translationally-controlled 1)
- ZMYND8 (zinc finger MYND-type containing 8)
- HLA-B (major histocompatibility complex, class I, B)
- NDRG1 (N-myc downstream regulated 1)
- PTMA (prothymosin alpha)
- MBNL2 (muscleblind like splicing regulator 2)
- C6orf132 (chromosome 6 open reading frame 132)
- EGR1 (early growth response 1)
- RHOBTB3 (Rho related BTB domain containing 3)
- STAT1 (signal transducer and activator of transcription 1)
- H1-0 (H1.0 linker histone)
- BTBD9 (BTB domain containing 9)
- HSPA5 (heat shock protein family A (Hsp70) member 5)
- NCKAP5 (NCK associated protein 5)
- IFI6 (interferon alpha inducible protein 6)
- EIF1 (eukaryotic translation initiation factor 1)
- DIAPH3 (diaphanous related formin 3)
- FNDC3B (fibronectin type III domain containing 3B)
- SREBF2 (sterol regulatory element binding transcription factor 2)
- TOP2A (DNA topoisomerase II alpha)
- AHI1 (Abelson helper integration site 1)
- TMSB10 (thymosin beta 10)
- SQSTM1 (sequestosome 1)
- RPL35A (ribosomal protein L35a)
- CPEB4 (cytoplasmic polyadenylation element binding protein 4)
- ZKSCAN1 (zinc finger with KRAB and SCAN domains 1)
- RPL34 (ribosomal protein L34)
- PARP4 (poly(ADP-ribose) polymerase family member 4)
- GCC2 (GRIP and coiled-coil domain containing 2)
- FNDC3A (fibronectin type III domain containing 3A)
- WSB1 (WD repeat and SOCS box containing 1)
- HLA-E (major histocompatibility complex, class I, E)
- MKI67 (marker of proliferation Ki-67)
- ATP1B1 (ATPase Na+/K+ transporting subunit beta 1)
- MT2A (metallothionein 2A)
- XAF1 (XIAP associated factor 1)
- SCD (stearoyl-CoA desaturase)
- TMPRSS4 (transmembrane serine protease 4)
- RPS24 (ribosomal protein S24)
- AP3B1 (adaptor related protein complex 3 subunit beta 1)
- HLA-C (major histocompatibility complex, class I, C)
- RABGAP1L (RAB GTPase activating protein 1 like)
- HLA-A (major histocompatibility complex, class I, A)
- SNTB1 (syntrophin beta 1)
- FOXO3 (forkhead box O3)
- SPATS2L (spermatogenesis associated serine rich 2 like)
- MON2 (MON2 regulator of endosome-to-Golgi trafficking)
- ERBIN (erbb2 interacting protein)
- NT5C3A (5'-nucleotidase, cytosolic IIIA)
- NAALADL2 (N-acetylated alpha-linked acidic dipeptidase like 2)
- PTBP3 (polypyrimidine tract binding protein 3)
- LOC112694756 (uncharaterized LOC112694756)
- PARP14 (poly(ADP-ribose) polymerase family member 14)
- PDIA3 (protein disulfide isomerase family A member 3)
- PERP (p53 apoptosis effector related to PMP22)
- SSH2 (slingshot protein phosphatase 2)
- GNAS (GNAS complex locus)
- FMN1 (formin 1)
- PATJ (PATJ crumbs cell polarity complex component)
- NF1 (neurofibromin 1)
- P4HA1 (prolyl 4-hydroxylase subunit alpha 1)
- APOL1 (apolipoprotein L1)
- CENPF (centromere protein F)
- SYT1 (synaptotagmin 1)
- RPS6 (ribosomal protein S6)
- TNFRSF10B (TNF receptor superfamily member 10b)
- NT5C2 (5'-nucleotidase, cytosolic II)
- RPL7L1 (ribosomal protein L7 like 1)
- SERPINB1 (serpin family B member 1)
- CENPP (centromere protein P)
- SLC38A2 (solute carrier family 38 member 2)
- RRBP1 (ribosome binding protein 1)
- SLC7A1 (solute carrier family 7 member 1)
- RPL23 (ribosomal protein L23)
- RPL12 (ribosomal protein L12)
- RPL26 (ribosomal protein L26)
- P4HB (prolyl 4-hydroxylase subunit beta)
- NUCKS1 (nuclear casein kinase and cyclin dependent kinase substrate 1)
- GPRC5A (G protein-coupled receptor class C group 5 member A)
- GFPT1 (glutamine--fructose-6-phosphate transaminase 1)
- RUNX1 (RUNX family transcription factor 1)
- NFKBIZ (NFKB inhibitor zeta)
- TBC1D22A (TBC1 domain family member 22A)
- ISG15 (ISG15 ubiquitin like modifier)
- RPL11 (ribosomal protein L11)
- S100A6 (S100 calcium binding protein A6)
- ZFP36L1 (ZFP36 like 1 zinc finger CCCH-type)
- FOXP1 (forkhead box P1)
- RNF43 (ring finger protein 43)
- IFIT2 (interferon induced protein with tetratricopeptide repeats 2)
- TM9SF3 (transmembrane 9 superfamily member 3)
- UBAC2 (UBA domain containing 2)
- UBC (ubiquitin C)
- SCAPER (S-phase cyclin A associated protein in the ER)
- PRELID2 (PRELI domain containing 2)
- PTPRF (protein tyrosine phosphatase receptor type F)
- PTEN (phosphatase and tensin homolog)
